# Genes Up-Regulated In Non-myotonic Dystrophy Markers In Human Skeletal Muscle GSE48828

Organism: Homo sapiens
Source: Enrichr library HDSigDB Human 2021
Set type: gene signatures collected for Huntington's disease research
Resource: https://www.hdinhd.org/

Genes (1391):
A2M AADAT AAK1 AASDH ABCA1 ABCA6 ABCA8 ABCA9 ABCC9 ABCD4 ABHD10 ABHD3 ABI2 ABI3BP ABLIM1 ABLIM3 ABR ACAD10 ACAD11 ACAD8 ACBD6 ACCS ACKR3 ACOT11 ACOX2
ACTA2 ACTN3 ADAM19 ADAM20 ADAM21 ADAM22 ADAM23 ADAMTSL3 ADAMTSL4 ADARB1 ADAT2 ADCK1 ADCY4 ADCY6 ADCY7 ADD3 ADHFE1 ADPRHL1 AEBP2 AFDN AGAP1 AGBL1 AGBL3 AGK AGL
AGO1 AGPAT3 AHDC1 AHNAK AHNAK2 AHSA2P AIF1L AIG1 AJUBA AKAP13 AKAP9 AKR7A2 AKR7A3 AKR7L ALDH1A1 ALDH1A2 ALDH5A1 ALDH7A1 ALG13 ALG6 ALS2 AMACR AMOT AMPD1 AMT
AMY1A AMY1B AMY1C AMY2A AMY2B ANGPT1 ANK1 ANK2 ANK3 ANKFY1 ANKH ANKRD16 ANKRD26 ANKRD29 ANKRD50 ANKS1A ANKS1B ANO1 ANXA2R AOAH AOC3 AOPEP AP4B1 APBB2 APBB3
APC APLNR APOBEC2 AQP4 AQP7 AQP7B AQP7P3 AR ARAP1 ARGLU1 ARHGAP19 ARHGAP21 ARHGAP24 ARHGAP28 ARHGAP29 ARHGAP32 ARHGAP35 ARHGAP42 ARHGEF17 ARHGEF25 ARID4A ARMCX3 ARMCX4 ARMCX5-GPRASP2 ART1
ASAH1 ASAP1 ASAP2 ASB1 ASB10 ASB14 ASB15 ASH1L ASPA ASPN ATAD1 ATF4 ATF7IP ATG2B ATM ATP1B4 ATP2A2 ATP2B2 ATP2B4 ATP5F1A ATP7B ATP8A1 ATP8B1 ATRN ATRX
ATXN3 BAZ2B BBS2 BCHE BCKDHB BCL2 BCLAF3 BCO2 BDH2 BDP1 BHLHE41 BICC1 BICD1 BIRC6 BMP5 BMPER BOC BOD1L1 BPTF BRWD3 BTBD9 BTD BTNL9 BTRC C1QTNF3
C2CD5 CA3 CA5B CACNA1C CACNA1S CALD1 CALHM5 CALM1 CAMK2A CAMK2G CAPN3 CAPN6 CAPRIN2 CARNS1 CASQ1 CATSPER2 CAV1 CBL CBX5 CCDC14 CCDC146 CCDC169 CCDC171 CCDC186 CCDC43
CCDC80 CCDC82 CCDC88A CCDC9B CCL8 CCND2 CCNG2 CCR3 CD109 CD24 CD248 CD34 CD36 CD47 CD93 CDC42BPA CDCA7L CDH13 CDK5RAP3 CDK6 CDON CDS2 CECR2 CENPC CEP192
CEP290 CEP85 CFAP44 CHCHD7 CHD2 CHD3 CHD6 CHD9 CHN1 CHRDL1 CHRNG CILP CIRBP CKB CLASP1 CLASP2 CLCN1 CLCN5 CLEC2D CLMN CLSTN2 CMKLR1 CMYA5 CNOT6L CNTN1
COBLL1 COL15A1 COL1A1 COL1A2 COL3A1 COL4A3 COL4A5 COL5A2 COL6A1 COL6A2 COL6A3 COLGALT2 COQ10A COQ2 COQ3 COQ9 COX15 COX18 COX20 CPE CPEB3 CPED1 CPLANE1 CPPED1 CPQ
CREBL2 CREBZF CRYZL1 CSAD CSGALNACT1 CTDSP2 CTDSPL CTNNA3 CTNND1 CTPS2 CTTN CUBN CUTC CX3CR1 CXCL12 CXCL14 CYB5A CYB5D1 CYP2E1 CYP2J2 CYP4V2 CYP4X1 CYSLTR2 DAAM1 DAPK1
DCHS1 DCLK1 DDR2 DDX17 DDX42 DDX46 DDX60 DENND11 DENR DET1 DGCR8 DGKH DGLUCY DHRS1 DHX35 DICER1 DIP2A DIP2B DKK2 DLAT DLC1 DLD DLG2 DMPK DMXL1
DMXL2 DNAJC28 DNAJC9 DNHD1 DNMT3A DOCK1 DOCK10 DOCK11 DOCK8 DOCK9 DOP1A DOP1B DPF3 DPH6 DROSHA DSEL DST DTD2 DTX3 DUS4L DUSP10 DYNC1I2 DYNC2I1 DYNLL2 DYRK2
DZIP3 E2F8 EBF1 EBF2 ECH1 ECHDC2 ECM2 EDNRA EFHC1 EFHD1 EFR3B EGFR EID1 EIF2AK2 EIF4H ELAPOR2 ELP4 EML1 ENGASE ENPP5 ENTPD1 ENTPD5 EP300 EP400 EPB41L2
EPB41L3 EPDR1 EPG5 EPM2AIP1 ERBB3 ERC1 ERI2 ESYT1 ETS1 EWSR1 EXOC6 EXOG EXT1 EXTL1 EYA1 FADS2 FAM111A FAM13C FAM217B FAM78A FANCM FAP FAT1 FAT4 FAXDC2
FBLN5 FBN1 FBP2 FBXO40 FBXO9 FBXW2 FBXW7 FER FEZ2 FGF6 FGFR1 FGL2 FILIP1 FILIP1L FKTN FLI1 FLNA FLNB FLRT2 FLYWCH1 FMNL3 FMO4 FN1 FNDC3A FOXN3
FRAS1 FREM1 FREM2 FRK FRMD6 FRY FTH1 FUBP3 FUNDC1 FUS FXYD6 FXYD6P3 FYCO1 FZD4 FZD5 G0S2 GAB1 GAB3 GABBR1 GABRE GADL1 GALC GALNT17 GALT GARNL3
GAS7 GCOM1 GEN1 GFOD1 GGTA1 GIT2 GJC1 GK5 GLCE GLG1 GLT8D2 GM2A GNG2 GNPTAB GOLGB1 GOPC GOT1 GPAM GPATCH11 GPATCH8 GPC6 GPI GPR21 GPR52 GPRASP1
GPRASP2 GPT2 GRAMD1B GRAMD2B GRB14 GRIA3 GRK3 GRK5 GSK3B GSN GSPT2 GSTK1 GUCY1A1 GUCY1A2 GYS1 H3-3A H3-5 HDHD2 HECTD4 HEG1 HELZ HERC1 HERC2 HERC6 HEXIM1
HGSNAT HIBCH HLCS HLF HLTF HMBOX1 HMCN1 HMGCS1 HNRNPA2B1 HNRNPH3 HNRNPM HOXA9 HRC HS3ST5 HSDL1 HSPA2 HSPG2 HTR1F HTT HUWE1 HYAL4 IBTK ICA1L IDNK IFI44
IFI44L IFIT1 IFIT1B IFIT2 IFIT3 IFNA1 IFNA10 IFNA13 IFNA14 IFNA16 IFNA17 IFNA2 IFNA21 IFNA4 IFNA5 IFNA6 IFNA7 IFNA8 IFNAR2 IFT172 IFT80 IGDCC4 IGF1 IGF2 IGFBP5
IGIP IGSF9B IHO1 IL16 IL17D INMT INO80D INPP4A INPP5B INTS6L ISLR ITFG1 ITFG2 ITGA11 ITGA7 ITGA8 ITGA9 ITGB1BP2 ITGB6 ITIH4 ITIH5 ITPKB ITPR1 ITPR2 JAG1
JAK2 JAM2 JAML JARID2 JKAMP JPH2 KALRN KAT6B KBTBD12 KBTBD3 KCNB1 KCNIP2 KCNJ2 KDELR3 KDM4A KDM5A KDR KIF13A KIF13B KIF5A KIN KITLG KLF12 KLF13 KLHL13
KLHL31 KLRG1 KMT2A KMT2C KMT2D KMT2E KMT5B KNTC1 KRABD5 KREMEN1 KRTAP26-1 KY L2HGDH LAMA2 LAMA3 LAMA4 LAMB2 LAMC1 LANCL1 LARP6 LASP1 LBH LCLAT1 LCOR LDB3
LDHB LDLRAD4 LEFTY2 LENG8 LETMD1 LGALS3 LGALS3BP LGI1 LHFPL6 LIMA1 LIMCH1 LINC01089 LMO7 LPAR6 LRBA LRIG2 LRIG3 LRMDA LRP1 LRP1B LRP2BP LRP6 LRRC17 LRRC37A LRRC37A2
LRRC37A3 LRRC37B LRRC49 LRRTM4 LSM14B LSM8 LSP1 LTBP1 LTBP4 LUC7L LUC7L3 LUM LY6G5B LYRM7 LYST MACF1 MADD MAGED1 MAGI1 MALAT1 MALT1 MAMDC2 MAML2 MAMSTR MAP1A
MAP1B MAP2K6 MAP4 MAP4K4 MARCKS MARF1 MARVELD1 MASP1 MATN2 MAU2 MB MBIP MBL1P MBNL1 MBOAT1 MBOAT2 MBTD1 MBTPS2 MC4R MCEE MCM9 MCTS1 MDH1 MDN1 MED12
MED12L MED13 MED13L MED14 MED23 MED24 MED7 MEF2C MEGF10 MEOX1 MEOX2 MESD METTL14 METTL2A METTL2B MFAP4 MFAP5 MGST2 MLEC MLLT11 MME MMP16 MOB1B MON2 MPDZ
MPHOSPH6 MPHOSPH8 MPRIP MRC2 MRO MROH7 MRPS18C MRPS25 MRTFB MSH2 MSL2 MSS51 MT-ND5 MT-ND6 MTARC1 MTERF4 MTF2 MTMR3 MTMR4 MTR MTSS1 MTURN MUC20 MYADM MYCBP2
MYH10 MYH11 MYH2 MYH3 MYH6 MYH7 MYH7B MYH8 MYL1 MYLK MYLK2 MYLK3 MYO15B MYO18A MYO1D MYO5A MYO5C MYO6 MYO9A MYOF MYOM1 MYOM2 MYOM3 MYOT MYOZ3
MYPN MYSM1 MYZAP N4BP2L2 NAA40 NAALAD2 NAP1L2 NAV1 NAV2 NBEA NBEAL1 NCALD NCAM1 NCOA2 NCOA6 NCOR1 NDST1 NDUFAF1 NDUFC1 NDUFS1 NEB NEK10 NEK9 NELL2 NEO1
NES NEXN NF1 NFIA NFIB NFIX NHLRC2 NICN1 NID2 NIN NIPAL2 NIPAL3 NIPSNAP3A NIPSNAP3B NKTR NLGN4X NLGN4Y NLRP1 NNT NOS1 NOTCH2 NOTCH3 NPHP1 NPNT NPR2
NPTN NPY1R NPY6RP NR2C1 NR2F2 NRAP NRBP2 NRDE2 NREP NRN1 NRP1 NSD1 NSD3 NSRP1 NSUN3 NSUN6 NTN4 NTRK2 NUDT12 NUDT3 NUDT4 NXPE3 NYNRIN OAZ2 OBSCN
OBSL1 OGT OLFML1 OLFML2B OPHN1 OR51E1 OR52H1 ORMDL1 ORMDL3 OSBPL7 OSGIN2 P2RX6 P2RY13 P2RY14 PABIR3 PAGR1 PAK1 PALM2AKAP2 PALMD PAN2 PAN3 PANK1 PAPSS1 PAQR9 PARD3B
PARP14 PARP4 PBLD PBX1 PBX2 PCBD2 PCDHB10 PCDHB11 PCDHB12 PCDHB13 PCDHB14 PCDHB3 PCDHB5 PCDHB8 PCDHB9 PCDHGC5 PCID2 PCNX1 PCOLCE PCYOX1 PDCD1LG2 PDE5A PDE7B PDGFRB PDHB
PDP1 PDPR PDXK PDZD2 PER3 PERM1 PEX7 PFKFB1 PFKM PGAP1 PGGT1B PGM5 PHKA2 PHLDB1 PHLDB2 PHOSPHO1 PHOSPHO2 PI16 PIGL PIGM PIK3C2B PIKFYVE PILRB PKD2 PLAGL1
PLAGL2 PLAT PLCB1 PLCB4 PLCD4 PLCZ1 PLD1 PLEC PLEKHA5 PLEKHH2 PLK2 PLS3 PLSCR4 PLXDC1 PLXNC1 PMPCB PNISR PODN PODXL POGLUT3 POGZ POLG2 POLR2A POLR2M POMK
POU2F1 PPARA PPARGC1A PPFIBP1 PPFIBP2 PPIC PPM1K PPP1R12B PPP1R2 PPP1R2B PPP1R2P1 PPP1R3A PPP1R3C PPP2R1B PPP2R3A PPWD1 PREX2 PRICKLE1 PRICKLE2 PRKAG2 PRKD1 PRKX PRKY PRR14L PRRC1
PRRC2C PRRX1 PRSS23 PRSS42P PRUNE2 PRXL2A PSD3 PSEN2 PTCD2 PTER PTGDR PTGFRN PTGR2 PTPN13 PTPRB PTPRD PTPRM PTPRS PUS10 R3HDM2 RAB9B RABGAP1L RAD51AP1 RAD51B RAD52
RALGAPA1 RAPGEF1 RAPGEF2 RAPH1 RARB RASA1 RASA4 RASA4B RASAL2 RASGRF2 RASGRP3 RASSF2 RASSF9 RBAK RBFOX2 RBM12B RBM14 RBM14-RBM4 RBM24 RBM25 RBM3 RBM39 RBM43 RBM5 RBM6
RBMS2 RBMS3 RC3H2 RCAN2 RCAN3 RCBTB2 RCSD1 REEP1 RELCH RERGL RESF1 RET RETSAT RFC3 RFX7 RGN RHOBTB1 RHOJ RIMKLB RNASEL RNF152 RNF168 RNF213 RNPC3 RPH3AL
RPL23 RPL31 RPS6KA2 RPS6KA6 RSKR RSRP1 RTN4IP1 RTTN RUFY3 RUNX1T1 RYR1 SAAL1 SACS SAMD9L SBF2 SCARA5 SCN2B SCN4A SCN4B SCP2 SCRN1 SDHA SEC16B SEC31B SECISBP2L
SELENBP1 SEMA3C SEMA5A SEMA6A SEMA6C SEMA6D SEPTIN11 SERINC5 SERPINB12 SERPINI1 SERTAD4 SESN3 SESTD1 SETBP1 SETD4 SETX SF1 SF3A3 SFRP4 SFT2D2 SGCD SH3KBP1 SH3PXD2A SH3YL1 SHISA4
SHPK SHPRH SIDT2 SIX1 SKP1 SLC10A7 SLC12A6 SLC15A2 SLC16A1 SLC18A2 SLC18B1 SLC23A2 SLC24A3 SLC25A12 SLC25A16 SLC25A34 SLC25A36 SLC25A4 SLC25A40 SLC29A2 SLC2A4 SLC35D2 SLC35E3 SLC36A2 SLC38A11
SLC38A3 SLC38A6 SLC40A1 SLC41A2 SLC44A2 SLC45A3 SLC49A4 SLC60A2 SLC6A1 SLC8A1 SLIT3 SMAD2 SMAD9 SMARCA2 SMG6 SMIM7 SMPDL3B SMYD1 SNCA SNRNP35 SNRNP70 SNRPA1 SNRPN SNURF SNX33
SORBS2 SORL1 SPARC SPATA20 SPATA25 SPIN1 SPPL3 SPRED1 SPRY2 SPRY4 SPTAN1 SPTBN1 SRCAP SRRM2 SRSF1 SRSF10 SRSF2 SRSF5 SRSF6 SRSF9 SSPN ST8SIA2 STAC3 STK35 STON2
STX16 SUDS3 SUGP2 SUMF1 SUMO2 SUOX SVIL SYNC SYNE1 SYNE3 SYNM SYNPO2L SYPL2 SYTL2 TACC2 TAF1 TAF15 TAF1L TAMM41 TAOK1 TAPBPL TARDBP TAS2R13 TAS2R14 TAS2R19
TAS2R20 TAS2R3 TAS2R30 TAS2R31 TAS2R33 TAS2R36 TAS2R4 TAS2R43 TAS2R45 TAS2R46 TAS2R50 TBC1D16 TBC1D19 TBC1D2B TBCEL TCAP TCEAL7 TCF4 TCF7L2 TDRD1 TDRD6 TEAD1 TEFM TEK TENM1
TEP1 TESPA1 TET1 TET2 TFCP2 TGFB2 THBS3 THBS4 THRSP THY1 TIMP2 TIMP3 TLCD5 TLN2 TM6SF1 TMEM117 TMEM119 TMEM131L TMEM135 TMEM144 TMEM161B TMEM168 TMEM182 TMEM243 TMEM47
TMEM63A TMEM74B TMEM8B TMEM94 TNFRSF19 TNIK TNNT2 TNRC6A TNRC6B TNRC6C TNS1 TNXA TNXB TOB1 TOGARAM1 TOM1L2 TP53BP1 TP53INP1 TP63 TPCN1 TPD52 TPI1 TPM1 TRA2A TRAF5
TRAK1 TRDN TRERF1 TRIM45 TRIM52 TRIM7 TRIO TRIP4 TRMT11 TRPC1 TRPM4 TRPS1 TRPV1 TRRAP TSHZ2 TSHZ3 TSPAN18 TSPAN2 TSPAN9 TSPYL5 TTC14 TTC3 TTC5 TTC8 TUBA1A
TUBG2 TUBGCP5 TUG1 TULP4 TXLNB UBA5 UCP2 UGT3A1 UGT3A2 UNC119B UNC13B UNC50 UPF3A USP40 USP48 USP54 UTRN VAMP1 VDAC3 VEGFB VPS13A VPS13B VPS13C VPS13D VPS39
VPS52 VSTM4 VWA5A VWF WDFY3 WDR11 WDR37 WDR6 WDR7 WLS WNK1 WNT5A WSB1 XKR6 XPA XPNPEP1 XPO4 YLPM1 YTHDC2 ZBED5 ZBTB20 ZBTB4 ZC3H13 ZC3HAV1L ZDHHC11
ZDHHC11B ZDHHC7 ZEB2 ZFHX4 ZFP3 ZFPM2 ZFYVE16 ZHX3 ZKSCAN8 ZMAT1 ZMYM3 ZNF112 ZNF207 ZNF235 ZNF248 ZNF260 ZNF280D ZNF287 ZNF329 ZNF382 ZNF383 ZNF407 ZNF423 ZNF426 ZNF436
ZNF445 ZNF45 ZNF462 ZNF493 ZNF532 ZNF600 ZNF605 ZNF706 ZNF880 ZNRF1 ZSCAN20 ZSCAN26 ZSCAN30 ZXDA ZXDB ZXDC

Study: GSE48828
